Gene set: AC-50-TU13_10uM
Species: Homo sapiens
Database: Harmonizome dataset NIBR DRUG-seq U2OS MoA Box Gene Expression Profiles
Description: Dose=10uM, 1,4-Dihydroxy-2-naphthoic acid, Tau Aggregation Inhibitors targeting MAPT (Novartis, 671)
Link: https://pubchem.ncbi.nlm.nih.gov/compound/671
Set type: drug perturbation
Association: gene-drug perturbation associations by differential expression of gene following drug perturbation
Measurement: gene expression by RNA-seq

Increased expression (47):
MT2A, RPS2, SPINK1, TRIB3, NOP53, HSPA1A, SLC1A5, SPRR2D, FTL, CEBPB, NDUFS3, GDF15, UPP1, FTH1, MT1E, OSCAR, SUN3, ATF4, DHRS3, MMP3, PYCR1, NUPR1, RPL4, SERP1, NBEAL1,
CASP4, LARP6, RPL19, CCND2, SNAPC1, MKNK2, BOLA2B, RPL37, NOP16, EIF4EBP1, RPL7A, RPL12, EIF1, AMIGO2, OLAH, COMT, RACK1, BOLA3, CPSF4, KLHDC7B, RPL26, RPL9

Decreased expression (82):
MAGED1, ANXA2, TPM1, KRT75, SCD, TMSB4X, STMN1, HSPB1, JPT1, COL1A1, TUBB, DHRS2, CPA4, MAB21L4, FDFT1, HNRNPD, HAPLN1, SLC12A7, TUBB4B, PDXK, FADS2, RRM2, FASN, PDLIM1, WNT11,
ERG28, TNNI3, TUBA1B, CRYAB, LMBR1, POLR2L, AP1M2, CAVIN1, CXCL14, PHLDA1, GSN, HDGF, MYL6, TMSB15B, RAB11FIP4, CCT7, NUCKS1, XRCC6, LRRN1, CNN3, LOXL4, KRT17, GLO1, BIRC5, COL16A1,
KIF20A, TOP2A, HMGCS1, GSTM4, EDN2, PTOV1, KTN1, UBB, L1CAM, BMP4, CDKN3, RARRES2, SOAT2, TPI1, MCM3, ENC1, KDM1A, ARHGEF39, FSTL1, DHCR7, PAPSS1, MRPL14, ARF3, FXYD6-FXYD2, FSCN1,
NONO, SYNPO, IFT22, REXO2, GNB1, JUP, DHCR24
